# BD-1047

Organism: Homo sapiens
Source: Enrichr library LINCS L1000 Chem Pert Consensus Sigs
Set type: genes differentially expressed after treatment with a drug or compound
Resource: https://maayanlab.cloud/sigcom-lincs/#/Download

Up-regulated or higher (249):
ABCG2, ACKR3, ACSL5, ACTG2, ACTN1, ACTR2, ADA, ADAMDEC1, ADH1B, AEBP1, AGR2, AHNAK2, ALOX5AP, AMIGO2, AP2B1, APOD, ARHGDIB, ASCL1, ASS1, ATP2B4, ATXN1, B4GALT4, BECN1, C1R, C1S,
CA12, CALM3, CAPZB, CARMIL1, CBX1, CCNF, CD163, CD84, CD9, CD99, CDH11, CDK2AP1, CDK6, CDKN1B, CEACAM5, CEP55, CHERP, CITED2, CLCA1, CLIP3, CLU, CNN1, COL3A1, COL4A5, COL4A6,
COL5A1, COL5A2, CORO1A, COX6C, CPA3, CRABP2, CTSK, CTSZ, CUX1, CYFIP1, DEFA5, DEFA6, DERA, DHRS11, DKK1, DPP6, DVL3, EMX2, EPB41L4B, EPN2, ESR1, F3, FCER1G, FCGBP, FERMT2,
FGB, FNBP1, FOXF1, FOXF2, FST, FYB1, GALNT14, GATA6, GATM, GCG, GFAP, GLUL, GNA14, GNAS, GPM6A, GREM1, GSR, GUCA2A, HDAC4, HIP1, HMGB1, HMGB2, HNRNPA0, HPGD, HSD11B2,
ID2, IGSF3, IPO13, IRAK1, IRX5, ITGA8, ITGB4, JADE2, JMJD6, KANK1, KANK2, KCNMB1, KCNN4, KLF13, KRT19, KRT81, LGALS8, LMNB1, LMOD1, LOXL1, LSM12, LTBP1, LY6E, MALL, MAP7,
MAVS, MBP, MED1, MFAP4, MFAP5, MID1, MIS18A, MMP10, MMP9, MPRIP, MREG, MUC16, MXRA5, MYOF, NAA15, NACC2, NFATC1, NLK, NME4, NOVA1, NUP62, NUSAP1, OLFM1, OLIG2, OSR2,
OXTR, PAEP, PALLD, PBX1, PCGF2, PDGFRA, PI3, PIGR, PIK3R1, PIP4K2B, PLAT, PLTP, PMP22, PODXL, POSTN, PPP2R5E, PPP4R3A, PPP6C, PRDX1, PRKCA, PSMB3, PSMD10, PSMF1, PTGES, PTP4A1,
PURA, RAD51C, RAP2C, RARRES1, RCAN1, REG1A, REG3A, RFC2, RFTN1, RGS2, RHOBTB3, RIT1, RPIA, RPL10, RUNX3, RUVBL1, S100A7, SCD, SCRG1, SCYL2, SDC3, SEMA3C, SERPINB2, SFRP1, SI,
SIK1, SLC11A2, SLC24A3, SLC27A2, SLC39A4, SLC39A8, SMC1A, SNRPA, SORBS1, SPINK1, SPON1, SPRY2, SRC, SRSF1, SRSF10, ST3GAL5, STK26, STXBP2, TATDN2, TBC1D16, TCF7L2, TFF1, TFPI2, TGFB1I1, TNC,
TNIK, TOB1, TOX, TOX3, TPSAB1, TPSB2, TRAF5, TSC22D1, TSPAN12, TYMS, UBE2G2, UBR5, UGT2B17, USP34, USP7, VANGL1, VEZF1, VPS28, WT1, YBX1, ZFP36L2, ZG16, ZNF207, ZSCAN18

Down-regulated or lower (243):
IFI6, ADPGK, PHLDA1, ACAA1, PKIA, BCAT1, NFIL3, HSPA6, MYBPC1, COL4A3, XBP1, MGP, RRAS2, LPAR6, CRIP2, MYOZ2, TCIM, JPT1, CD55, CXCL6, BEX3, GDF15, ARG2, CSRP3, HLA-DOB,
SV2B, BANK1, SMYD2, SMCO4, NANS, EVI2A, RAP1GAP2, TNNC1, VSNL1, PSIP1, SOAT1, ACADL, MIA3, DDIT3, CCR2, OMD, GOLGA8A, ITGAM, NEU1, SKAP2, TTN, PBXIP1, ARMCX1, TEAD4, SDCBP,
GLA, CD40, ANXA3, HIC2, TMSB15A, CFI, AKAP12, UCP2, NPTX2, ATP6V1G1, NEFH, DNAJB4, MME, MAFB, FOSB, MB, FGF9, CLEC4A, GRN, MT1E, PKP1, HERPUD1, TNNI2, VAMP1, SRGN,
DNAJB1, HBB, MANSC1, AKR1C2, FKBP2, MYDGF, PLBD1, DLK1, SERPINI1, NANOG, NT5DC2, HLA-F, RAB11FIP1, FNTA, FGFR3, STX3, HMGA1, OSBPL9, FOS, MKNK2, MAGED2, GSTP1, SLC1A1, SMPX, PVALB,
ADGRL2, EGR1, TJP2, PDLIM5, GOLGA8H, ZNF721, MRPL40, TMT1A, ATP8A1, RNF128, FRZB, DYSF, ALOX5, FCGR3B, OSBPL8, CLGN, TPM3, MYOT, ICAM2, PPBP, LIMCH1, PDE1A, CYCS, RPS4Y1, NPIPB3,
CD38, PLK2, RAB29, ABCC4, PEG3, DHCR24, SLC17A6, CKM, ZNF593, DNAJC1, DYRK3, JUP, NDUFAB1, CCDC86, KRT7, TREM1, LZTFL1, RGCC, MCOLN1, PROM1, P3H2, TRIB3, NCF2, LXN, ADO,
MPPED2, DEPP1, SHROOM2, EDNRB, ATP6V1D, MT1G, AKR1C1, COLEC11, IRF7, ACSL1, JCHAIN, ACTA1, PLIN2, BGN, NRBF2, PLEKHM1, EGR2, NGRN, UPP1, BAG3, ANXA10, FABP5, SGK1, MICU2, AZGP1,
CHST2, VEGFA, DNTTIP2, C7, NEFM, DHRS2, PHLDA2, SC5D, PCCB, HLA-B, ATG101, TARP, STEAP1B, CLEC7A, GLRX, SLN, SQSTM1, ATP10D, DDIT4, CLCN4, MYL2, UCHL1, CXCL8, CRABP1, PCSK1N,
C2CD5, CHSY1, BIRC3, ATM, NELL2, ARHGAP6, RTN2, MYOM2, ARMCX2, HK2, ARNT2, GPX2, CYP4B1, CD46, RGS4, KCNN2, TGFBR2, GSTT1, MYL1, IRF8, BTK, KLHL41, KRT18, HSPA1A, HSPH1,
THBD, TXNDC9, STAR, AGA, LTB, STMN2, KAZN, KCNJ15, NRIP3, POLD4, HHEX, SORBS2, AHR, KCNJ16, STX1A, TMED5, TBC1D4, CCN3
